Organism: Homo sapiens
Source: Enrichr library LINCS L1000 Chem Pert
Set type: genes differentially expressed after treatment with a drug or compound
Resource: https://clue.io/

Up-regulated or higher (5):
- NTRK2 (neurotrophic receptor tyrosine kinase 2)
- AFF1 (ALF transcription elongation factor 1)
- RAB31 (RAB31, member RAS oncogene family)
- CALY (calcyon neuron specific vesicular protein)
- HEMK1 (HemK methyltransferase 1, mitochondrial release factors N(5)-glutamine)

Down-regulated or lower (9):
GPX3, CDC42, TIMM9, DLEC1, OXCT1, OLFML2B, ITGB5, PRUNE1, LHX1

Set: CPC004 VCAP 24H-thiotepa-10.0
